Organism: Homo sapiens
Source: Enrichr library LINCS L1000 Chem Pert
Set type: genes differentially expressed after treatment with a drug or compound
Resource: https://clue.io/

Up-regulated or higher (47):
ABCF2, ACAT2, ADAR, AKAP13, ANGEL2, ANK2, ANO10, ARPP19, ATP2B1, ATP6V0A2, CCND1, CD33, CEP68, CHD8, CLU, DDX28, DLGAP1, EDA, EDNRA, ERG28, GFUS, GTPBP8, HNRNPA3, HOMER2, IGF1R,
IL6ST, JUN, KAT8, KDM5B, MALT1, MAP2K2, MEIS3P1, MIA2, MT1G, MTCL1, MTMR7, NBR1, NCR3, PATJ, PDE6G, PPIL2, PXMP2, TICAM1, TSPAN3, WNT7A, WSB2, XK

Down-regulated or lower (14):
AKR1C1, ACADL, BLK, DKC1, AMZ2, ATP6V1E1, FKBP4, HCG4B, APEH, DHRS2, CYTH1, GATA3, HEMK1, DCTN5

Set: CPC002 VCAP 6H-sb 239063-10.0
